Organism: Homo sapiens
Source: Enrichr library RummaGEO DrugPerturbations 2025
Set type: genes differentially expressed after treatment with a drug or compound
Resource: https://rummageo.com/

Up-regulated or higher (114):
ACOT7, ACTN1, AKR1B10, AKR1B15, ANP32A, ANP32B, AREG, BATF2, C7orf57, CALR, CANX, CCL24, CCL8, CLEC17A, CMPK2, CNGB1, CNN2, CTSC, DDX56, DNAJC5, DPF1, DSC3, ENO1, EPGN, EPSTI1,
FABP5, FOSL1, FSCN1, GALNT6, GAPDH, GBP1, GJB2, GJB6, GPR15LG, HELZ2, HERC6, HIF1A, HRNR, HS3ST3A1, HSPA8, IFI16, IFI27, IFI44, IFI44L, IFI6, IFIT1, IFITM3, IGFL1, IL1B, INSRR,
IRF1, ISG15, KLHDC7B, KRT14, KRT16, KRT17, KRT6A, KRT6B, KRT6C, LAP3, LIMK1, LIPG, LOC112694756, LRRC59, LY6E, MDK, MKI67, MX1, MX2, MZB1, NELL2, NPM1, OAS1, OAS2, OAS3,
OGDHL, PARP9, PHGDH, PI15, PITX1, PKM, PPIB, PSME1, PSME2, PTPRE, RSAD2, RUFY4, S100A2, S100A7A, S100A8, S100A9, SAMD9, SCO2, SEPTIN9, SERPINB13, SERPINB3, SERPINB4, SET, SLC25A5, SLC7A5,
SPIB, SPRR1A, SPRR1B, STAT1, SULF2, TENM2, TM4SF19, TRIM22, USB1, USP18, WARS1, WNT5A, XAF1, YBX1

Down-regulated or lower (131):
- EPHB1 (EPH receptor B1)
- ZNF471 (zinc finger protein 471)
- PRODH (proline dehydrogenase 1)
- CYP4B1 (cytochrome P450 family 4 subfamily B member 1)
- ZC2HC1A (zinc finger C2HC-type containing 1A)
- EEF2K (eukaryotic elongation factor 2 kinase)
- SMPDL3A (sphingomyelin phosphodiesterase acid like 3A)
- FAM90A11 (family with sequence similarity 90 member A11)
- ZDHHC11B (zDHHC palmitoyltransferase 11B (putative))
- ASPA (aspartoacylase)
- AXIN2 (axin 2)
- TSPEAR (thrombospondin type laminin G domain and EAR repeats)
- ZNF727 (zinc finger protein 727)
- FBXW7 (F-box and WD repeat domain containing 7)
- AGR3 (anterior gradient 3, protein disulphide isomerase family member)
- TULP3 (TUB like protein 3)
- MYO3A (myosin IIIA)
- ADAMTSL3 (ADAMTS like 3)
- C3orf52 (chromosome 3 open reading frame 52)
- IL20RA (interleukin 20 receptor subunit alpha)
- DST (dystonin)
- GATA3 (GATA binding protein 3)
- COL4A5 (collagen type IV alpha 5 chain)
- ZNF273 (zinc finger protein 273)
- ZNF577 (zinc finger protein 577)
- HSD17B13 (hydroxysteroid 17-beta dehydrogenase 13)
- PTPN13 (protein tyrosine phosphatase non-receptor type 13)
- CYP4X1 (cytochrome P450 family 4 subfamily X member 1)
- BCAR3 (BCAR3 adaptor protein, NSP family member)
- PRKN (parkin RBR E3 ubiquitin protein ligase)
- ABCA10 (ATP binding cassette subfamily A member 10)
- FMN2 (formin 2)
- NBPF26 (NBPF member 26)
- CYP39A1 (cytochrome P450 family 39 subfamily A member 1)
- TNFRSF19 (TNF receptor superfamily member 19)
- MPP2 (MAGUK p55 scaffold protein 2)
- TMEM254 (transmembrane protein 254)
- SSBP2 (single stranded DNA binding protein 2)
- GDPD2 (glycerophosphodiester phosphodiesterase domain containing 2)
- ADGRG6 (adhesion G protein-coupled receptor G6)
- CSTPP1 (centriolar satellite-associated tubulin polyglutamylase complex regulator 1)
- ACADL (acyl-CoA dehydrogenase long chain)
- CORIN (corin, serine peptidase)
- ADCY2 (adenylate cyclase 2)
- CRYBG3 (crystallin beta-gamma domain containing 3)
- MIPEP (mitochondrial intermediate peptidase)
- MAOA (monoamine oxidase A)
- LMBR1 (limb development membrane protein 1)
- PCDH11X (protocadherin 11 X-linked)
- GATM (glycine amidinotransferase)
- OR2T5 (olfactory receptor family 2 subfamily T member 5)
- PCDHGB5 (protocadherin gamma subfamily B, 5)
- RFESD (Rieske Fe-S domain containing)
- PTPN21 (protein tyrosine phosphatase non-receptor type 21)
- CDH4 (cadherin 4)
- PAMR1 (peptidase domain containing associated with muscle regeneration 1)
- PIK3C2G (phosphatidylinositol-4-phosphate 3-kinase catalytic subunit type 2 gamma)
- CERS6 (ceramide synthase 6)
- FSIP2 (fibrous sheath interacting protein 2)
- SOX6 (SRY-box transcription factor 6)
- CDX4 (caudal type homeobox 4)
- ELL3 (elongation factor for RNA polymerase II 3)
- DPP10 (dipeptidyl peptidase like 10)
- NEO1 (neogenin 1)
- EXPH5 (exophilin 5)
- CYP4Z1 (cytochrome P450 family 4 subfamily Z member 1)
- PCDHGB6 (protocadherin gamma subfamily B, 6)
- EPN2 (epsin 2)
- ERBB3 (erb-b2 receptor tyrosine kinase 3)
- LONRF1 (LON peptidase N-terminal domain and ring finger 1)
- ARHGEF26 (Rho guanine nucleotide exchange factor 26)
- MYOM2 (myomesin 2)
- LIPK (lipase family member K)
- POU2F3 (POU class 2 homeobox 3)
- AK7 (adenylate kinase 7)
- CNTNAP3C (contactin associated protein family member 3C)
- IL11RA (interleukin 11 receptor subunit alpha)
- CCL27 (C-C motif chemokine ligand 27)
- AREG (amphiregulin)
- KLRF2 (killer cell lectin like receptor F2)
- ANKRD20A1 (ankyrin repeat domain 20 family member A1)
- ANKRD36B (ankyrin repeat domain 36B)
- ANKRD18A (ankyrin repeat domain 18A)
- GRIN2A (glutamate ionotropic receptor NMDA type subunit 2A)
- DNAH11 (dynein axonemal heavy chain 11)
- CHP2 (calcineurin like EF-hand protein 2)
- LEPROT (leptin receptor overlapping transcript)
- CYP2W1 (cytochrome P450 family 2 subfamily W member 1)
- PGAP1 (post-GPI attachment to proteins inositol deacylase 1)
- GSTM2 (glutathione S-transferase mu 2)
- PPM1J (protein phosphatase, Mg2+/Mn2+ dependent 1J)
- ACOT12 (acyl-CoA thioesterase 12)
- CYP3A5 (cytochrome P450 family 3 subfamily A member 5)
- TAC1 (tachykinin precursor 1)
- SYNE1 (spectrin repeat containing nuclear envelope protein 1)
- ANKRD30A (ankyrin repeat domain 30A)
- CRYZL2P-SEC16B (CRYZL2P-SEC16B readthrough)
- BTC (betacellulin)
- LAMB4 (laminin subunit beta 4)
- CD163L1 (CD163 molecule like 1)
- SCIN (scinderin)
- ACVR2A (activin A receptor type 2A)
- ZNF658 (zinc finger protein 658)
- SOX5 (SRY-box transcription factor 5)
- SLC6A2 (solute carrier family 6 member 2)
- AFM (afamin)
- PHYHIP (phytanoyl-CoA 2-hydroxylase interacting protein)
- KY (kyphoscoliosis peptidase)
- MTMR11 (myotubularin related protein 11)
- EXOC6B (exocyst complex component 6B)
- IL34 (interleukin 34)
- COL21A1 (collagen type XXI alpha 1 chain)
- MATCAP2 (microtubule associated tyrosine carboxypeptidase 2)
- EFHC2 (EF-hand domain containing 2)
- FOXP2 (forkhead box P2)
- KRT20 (keratin 20)
- CACNA1H (calcium voltage-gated channel subunit alpha1 H)
- CNTNAP3 (contactin associated protein family member 3)
- RNF180 (ring finger protein 180)
- WNT2B (Wnt family member 2B)
- FGFR2 (fibroblast growth factor receptor 2)
- SGSM1 (small G protein signaling modulator 1)
- BBS2 (Bardet-Biedl syndrome 2)
- ALDH3A2 (aldehyde dehydrogenase 3 family member A2)
- IQCN (IQ motif containing N)
- TMEM132B (transmembrane protein 132B)
- ADGRF4 (adhesion G protein-coupled receptor F4)
- CLEC2A (C-type lectin domain family 2 member A)
- CDON (cell adhesion associated, oncogene regulated)
- WNT3 (Wnt family member 3)
- SLC26A5 (solute carrier family 26 member 5)

Gene list: GSE193351 4 V 3 RUXOLITINIB HUMAN
Study: GSE193351
